Organism: Mus musculus
Source: KnockTF
Method: differential expression after knockdown or knockout of a transcription factor or cofactor; direction is not given

Most changed genes, in the source's order (500):
Slc26a4, Retnlb, Scin, Mmp12, Capn9, Ccl11, Cxcl5, Muc5ac, Fxyd4, Fbp1, Coxfa4l3, Arg1, Serpina3g, Slc6a20a, Ccl17, Fcgbp, Slc5a1, Corin, Cd209e, Tnfrsf9, Adra2a, Agr2, Ddx3y, Ocstamp, Ch25h,
Retnla, Alox12e, Cxcl1, Muc5b, Cxcl3, Foxa3, Mgl2, Ccl9, Pdcd1lg2, Tnfaip6, Pon1, Tfpi2, Esm1, Ccl8, Adipoq, Ern2, Tff2, Aass, Pigr, Batf3, Clec4a3, Guca2a, Krtap17-1, Fabp1, Fpr1,
Sycn, Ucp1, Ms4a8a, Ear3, Itgax, Tfec, Fmo3, Dmbt1, Map3k7cl, Sult1d1, Acaa1b, Slco4c1, Egln3, Pdk4, Ccr5, Mmp8, Tmem45b, Moxd1, Ctsk, Cidec, Tmem26, Fst, Ptgir, Il18, Gatm,
Serpina3c, Ptpn22, Gcnt3, Fcrl2, Tmem213, Cxcl13, Serpina3n, Syn1, Clec4b1, Il6, Bpifb1, Tdo2, Mzb1, Lemd1, Aldh1a3, Has3, Cfd, Stfa2l1, Duoxa1, Egr2, Col6a2, Cxcl2, Cd83, Angptl4, Il13ra2,
Igf1, Clec4d, Tff1, Vstm2a, S100a8, Slc7a8, Il33, Bcap29, Clec4e, Cd200r1, Nanog, Kcnj15, Ccl2, Ccl24, Pck1, Acot1, F10, Spdef, Clec7a, Pla2g4c, Noxo1, Pbld2, Uty, F7, Fabp4,
Kcne3, Gdf10, Asgr1, Cyp2e1, Slc38a4, Fam107a, C5ar1, Selp, Creb3l4, Ca2, Pou2af1, Orm1, Fetub, Reg3g, Mmp9, Glb1l3, Adam8, Dsc2, Sele, Tnfrsf11b, S100a9, Clec4a2, Ces1g, Ckmt1, Klf15,
Ltf, Dcstamp, Cox8b, Olfm2, Dio1, Cgref1, Timp1, Lmod2, Slc7a2, Il1r2, Mx1, Duox1, Ccl7, Mrgprg, Tnni3, Ddx4, Actg2, Mab21l3, Ccl22, Ca3, Ccl6, Fgfbp1, Tbxas1, Trim63, Cyp1a1,
P2ry2, Fam3b, Retn, Btla, Itgb8, Myh6, Snhg11, Eif2s3y, Me1, Wfdc17, Thrsp, Galnt15, Matk, Zbtb16, 1810010H24Rik, Slpi, Mlana, Gsto1, Atp6v0d2, Rnase1, Mmp19, Col3a1, Myl1, Alox15, Rdh12,
Ckmt2, Ppargc1a, Tcap, Col6a1, Cox6a2, Ptgs2, Cdhr1, Thbs1, Cish, Vnn1, Fosb, Igfbp3, Cd79a, E230016K23Rik, Gnmt, Gclc, Mmp3, Myl7, Rbp7, Aldh3a1, Eaf2, Aqp4, Lcn2, Slc27a2, Fgg,
Nuf2, Olr1, Tnnc1, Mybphl, Sfrp2, Steap1, 1700097N02Rik, Kdm5d, Cybrd1, Rgs5, Cfi, Fn1, Asprv1, Map3k6, Postn, Cirbp, Smpx, Col1a1, Hk3, Fcgr2b, Myrip, Amy1, Ptprn2, Apoc1, Mki67,
Slc25a35, Rab39b, Dgat2, Bex2, St3gal4, Xist, Trim54, Gjb6, Abcd2, Nppa, Birc5, Myh7, C3, Grp, Ephx2, Pcsk5, Cd209d, Apol11b, Ephb6, Chad, Creb3l1, Shh, Gfra1, Sphk1, Dhrs7c,
Pbk, Rnf128, Tex11, Cd200r4, Ms4a6d, Hepacam2, Cfp, Idi1, D630039A03Rik, Scnn1b, Wdr86, Fut2b, Cxcr3, Pgam2, Cysltr1, Upk3b, Cd3d, Galnt12, 9530026P05Rik, Lax1, Col5a2, Obscn, Frem1, Aqp11, Actn2,
Socs1, C1qtnf3, Cxcl9, Apoe, Nccrp1, Smim33, Plin4, Fcer2a, Coro6, Atp6v0a4, Parvg, Depdc1a, Spdl1, Fga, Ca8, Atp2b2, Calcb, Tmc5, Myocd, Cxcr5, Vwf, Ms4a6b, Pla2g2d, Ccnb2, Fut9,
Adig, Spib, Irf4, Myoz2, Hebp2, Gm8369, Maff, Mrc1, Ccdc80, Rrm2, Tmem182, Treml4, Cdk1, Aldh1a7, Acsl4, Tnfrsf23, Nppb, Atf3, Clu, Zfp385b, Crh, Pabir2, Mup5, Il1b, Sult1a1,
Kdelr3, Stxbp6, Rbm20, Cd19, Cd14, Clca1, Cd37, Lhfpl2, Gpr35, Cyp2d9, Ppargc1b, Bank1, Serpina3i, Klhl41, Prc1, Ly6g6e, Errfi1, Hmgb3, Tinagl1, Ptges, Steap4, Klhl13, Fig4, Espl1, Shcbp1,
Sgpp2, Grhl1, Cd300lb, Arrdc2, Ccna2, Pstpip1, Rassf5, Prkar2b, Ahr, Slc44a4, Npas2, Tacstd2, Rac3, Gp2, Lpar3, Wnt5a, Tmprss4, Sox9, Aebp1, F3, Ddit4, Kcna5, Casq2, Glb1l2, Cd69,
Ttk, Lrch2, Zfp133-ps, Bmx, Tnnt2, Gxylt2, Fbp2, P2rx1, Trim29, Srl, Edn1, Atp10b, Bpifa1, Eef1a2, Hspa1b, Gpr160, Gale, Sema4f, Cdc42ep2, Mlph, Tril, Csrp3, Cldn22, Prss35, Cyp2d22,
Cdkn1a, Atp7b, Sec14l4, Smco3, Tspan11, Mest, Sesn1, Fcgr1, Ifitm6, Klk1, Cd5, Eno3, Rgcc, Selenbp1, Kif11, Alas2, Cd209a, Serpina3m, Tat, Cyp2d10, Ctss, Ect2, Gsta3, Tmem252, Thbs3,
Lap3, C3ar1, Cep55, Sqle, Mob3b, Hpx, Itgb1bp2, Mylk3, Pglyrp2, Cldn8, Zwilch, P2ry10, Ahcyl2, Ncapg, Tspan1, Melk, P2ry6, Gch1, Acp5, Ube2c, Cox7a1, Calml3, Ngp, Gna14, Abca1,
Acat2, Krt79, H2-DMb2, Rab27b, Cd5l, Acta2, Ckap2, Hspb7, Slamf9, Fpr2, Gdpd2, Wdfy2, P2ry1, Gjb3, Ear1, Cdkn1c, Ly86, Cnga2, Col1a2, Paqr9, Dao, Rai2, Glrx, Fgb, Tlr8

Perturbed factor: Il4r (DataSet_11_060)
